Set: GSE210225 0 V 1 INOSINE MOUSE
Species: Mus musculus
Database: Enrichr library RummaGEO DrugPerturbations 2025
Study: GSE210225
Set type: genes differentially expressed after treatment with a drug or compound
Resource: https://rummageo.com/

Up-regulated or higher (464):
Tjp3, Sbf2, Cap1, Ccbe1, Msrb3, Cnksr3, Lrp1, Enah, Amot, Parp9, Pakap, Noct, Nol4l, Mal2, Snx18, Pik3r1, Nopchap1, N4bp2l1, Errfi1, Dse, Flt1, Map4, Fbxo21, Cldn9, Sgms2,
Ptprj, Lrrn4cl, Ephb2, Ptprk, Ppp1r12b, Igf2bp1, P2rx7, Sorbs2, Camsap3, Mga, Gpr153, Slc2a5, Ipo7, St6gal1, Tyk2, Plekhs1, Begain, Brip1, Prkg2, Tspan1, Tead1, Plekhm1, Vim, Dusp6, Lgals9,
Epcam, Nr1d1, Avl9, Ngef, Sox5, Lrrc75b, Chst2, Fzd4, Stat3, Kdm7a, Pdgfc, Tut7, Abhd2, Tnc, Adamts8, Tfcp2l1, Csnk1e, Brsk1, Sdc1, Rnf19b, Rnf128, Oga, Sox4, Ston2, Zbtb46,
Serinc3, Kif1b, Sfrp1, Plk3, Pi4k2b, Tmie, Rhob, Ttyh2, Crip2, Mapk7, Svip, Jak2, Csf1r, Atp11a, Dlc1, Mfge8, Pex13, Fndc3a, Mctp2, Arhgap28, Kank1, Stxbp1, Cldn23, Cxadr, Anks1b,
Sik1, Jag1, Ttc3, Zfyve1, Btbd3, Rbpj, Crispld2, Ezr, Sema3e, Nbl1, Adam19, Arhgef5, Masp1, Niban1, Ap1m2, Flrt3, Coro1c, Aqp1, Pdgfa, Cavin2, Myo5c, Acsl4, Plekhh2, Slc43a2, Dusp4,
Psmb8, Itga3, Prss12, Rhoq, Esyt2, Gpr146, Col7a1, Padi3, Map1lc3b, Depp1, Map2, Rara, Tsc2, Foxc2, Eef1a1, Tcaf1, Myl6b, Acp3, Cdk18, Enpp1, Abcc3, Creb5, Dync2li1, Slc5a1, Rasa4,
Adamtsl3, Asap2, Trib2, Cald1, Acvrl1, Myo1b, Ppl, Parp12, Krt16, Itga2, Fbxl5, Pcyox1, Nbeal2, Tmem108, Tslp, Plxnd1, Itprip, Zc4h2, Cdc42bpb, Iqsec1, Amn1, Calcoco1, Rgs12, Trpv4, Pou2f2,
Plcg1, Ulk1, Xpc, Nyap1, Fblim1, Arap1, Ddah2, Fam3c, Dhx58, Slc36a4, Cd44, Clmn, Nicn1, Dnaja4, Tubb2a, Id2, Slc12a5, Macf1, Faah, Ltf, Plcd3, Fn1, Tmem19, Txnip, Tuba8,
Secisbp2l, Clip2, Rabep1, Eno2, Qars1, Parp14, Lrch3, Ppp1r9b, Lcn2, Trp53inp1, Dglucy, Heg1, Amotl1, Myo18a, Sall2, Herc2, Syne3, Rab11fip3, Cltc, Phf13, Smurf2, Hid1, Ypel1, Fgfr2, Eif2ak3,
Cnn2, Ca9, Dzip1, Klf8, Ppp1r18, Akap12, Arrdc3, Epn2, Dnm1, Sema3c, Adgra1, Casp3, Itga1, Cdk5rap2, Rasl11a, Mcam, Cotl1, Cd109, Dnajb5, Slc25a36, Qsox1, Bst1, Marchf2, Tcp11l2, Gabrp,
Efna5, Heca, Adgrg6, Trim44, Tacc2, Pls3, Padi1, Crip1, Pip4k2c, Snn, Gprc5a, Sh3rf1, Papln, Ctso, Znfx1, Dock6, Cd164, Tpm2, Kdm5b, Mmp15, Nuak1, Mturn, Lpp, Arhgef12, Smtn,
Efna3, Crlf1, B2m, Mycl, Bmp7, Zfand6, Krt13, Bdkrb2, Slc12a1, Csnk1g1, Espn, Sh3pxd2b, Stom, Col6a1, Plet1, Col5a1, Tnfrsf1b, Nox4, Ptpn13, Dqx1, Jag2, Capn5, Togaram1, Vangl2, Inf2,
Crebl2, Prr33, Rsad2, Nos2, Nsd1, Tgm2, Synj2, Smad3, Dhrs3, Nrip1, L3mbtl3, Ldlrap1, Gpc4, Ehf, Dcbld2, Spp1, Fbxo32, Sesn3, Fer1l6, Mdfi, Rap1gap, Dipk1c, Cd9, Hook2, P4ha2,
Mtus1, Plau, Tns4, Map1b, Vdr, Lima1, Ppp2r1b, Sqor, Peak1, Trip10, Dmpk, Snx10, Cd68, Usp18, Prss22, Nlrc5, Fah, Kcnk2, Hp1bp3, Slc20a1, Syne1, Hmg20a, Ltbp3, Rbm7, Rnf167,
Sdc3, Socs2, Adap1, Kdm5a, St3gal5, Tmod3, Rab31, Slco4a1, Rab11a, Wnk1, Ap3b1, Alpl, Foxj1, Ephb4, Eomes, Mef2c, Dsc2, Mfhas1, Arhgef17, Hbp1, Npc2, Steap4, Pdlim5, Cacnb1, Gpr137b,
Helz2, Cgnl1, Arrdc4, Bend5, Myo6, Uaca, Evpl, Atp8b1, Mmp9, Efhd2, Gsap, Mast4, Serpine2, Smoc1, Galnt15, Slc29a1, Slc25a30, Fbxl20, Ass1, Setd5, Phc1, Tanc2, Mecom, Fyn, Insr,
Itpr3, Usp22, Zfp354c, Hmga2, Fryl, Klhl24, Bcl2l11, Adgrf5, Rpia, Fam110c, Scube3, Krt17, Zyg11b, Notch3, Slc4a3, Kif1c, Nts, Hspb8, Ttyh3, Ttll7, Cds1, Lsp1, Map7d1, Ell2, Padi2,
Foxn1, Padi4, Per3, Pdp1, Map3k14, Rgma, Nfe2l3, Ralgds, Neurl3, Plcg2, Dlg1, Cyp1b1, Eml2, Cachd1, Slco5a1, Zbtb20, Crebrf, Mvp, Wbp1, Anxa6, Adgrg1, Sulf2, Slc18a1, Dbn1, 2900026A02Rik,
Tes, Pak1ip1, Maco1, Eya2, Sik2, Myh10, Pxn, Cdhr1, Tnxb, Abcc1, Zcchc24, Asrgl1, S100a14, Lamp2

Down-regulated or lower (598):
Manba Selenot Nmd3 Eya1 Atf4 Cog6 Degs1 Cisd2 Wls Pex5l Arf4 Aars1 Ube3c Mbnl1 Rbl1 Herpud1 Cav1 Egfr Ets1 Grhl2 Xpnpep1 Ensa Csf1 Psat1 Tmem121
Ptgfrn Sephs1 Dapk1 Ccna2 Atp5pb Siae Ubqln4 Yipf5 Pdzd8 Myh7b Cops3 Pde7a Shcbp1 Ankrd13c Cldn12 Smarcd3 Fdps Ncapg2 Pmpca Sertad4 Hmgb3 Cct5 Hspa9 Atpsckmt Prdx3
Pabpc1 Sltm S100a4 Zfp639 Adh7 Denr Ccn4 Nfkb1 Ttc13 Aifm1 Larp1b Stoml2 Cct3 Actl6a Cars1 Psma5 Ddx39a Grk2 Racgap1 Hspa4l Tmem97 Azin1 Magi3 Hdgf Ca5b
Pcyt1b E2f7 Sft2d2 Adrm1 Dhcr24 Nras Hadha Zc3h7b Atp11b Slc7a11 Letm1 Zfp704 Ndst1 Lss Mrpl12 Dnajb14 Nr2f2 Tcf19 Zzz3 Hipk1 Cgref1 Fen1 H3-3A Obi1 Fmnl1
Wdhd1 Nr3c1 Ncln Scaf11 Kmt2e Rnpep Plk4 Phldb2 Marchf6 Pgam1 Shmt2 Dlk2 Ubl4a Atp1b1 Susd1 Lrpap1 Sppl2b Apln Ldha Akap8 Jade1 Ilf2 Vma21 Gadd45b Naa15
Ppid Chtop Tsc22d1 Zfand1 Ak3 Phgdh Seh1l Mtbp Mcm5 Gpr161 Pld1 Ankrd46 Prom2 Abcb7 Prps2 Tars2 Inpp4b Ap1g1 Iqgap2 Arsb Slc25a44 Stag2 Slc33a1 Nup155 Stk24
Acsl3 Rad1 Ghitm Epb41l2 Cpne8 Ythdf3 Pitx1 Pop1 Gcat S100a11 Selenoi Socs6 Setd7 Fxr1 Atad5 Alg5 Prodh Mcm10 Anxa5 Lrp8 Nek4 Appl1 Wdr77 Ash1l Slc38a1
Vps13b Slc25a4 Man1a2 Cdca2 Gemin8 Lage3 Rps27l Ptgs1 Isg20l2 Hmgn2 Ssr3 Tiparp Wdr3 fh Bend3 Psmb4 Myo10 Atf6 Acadm Med14 Alg10 Prpf19 Akap7 Zswim8 Serp1
Nsd2 Xpo7 Sh3tc2 Agl Tbck Sec62 Nqo1 Slc30a7 Nipbl Mfap3l Rpa1 Rdh10 Dtymk Ttf2 Afg3l2 Desi2 Fosl1 Tmem266 Rnf13 Eeig2 Gpt2 Kpna4 Mynn Gdnf Lhfpl1
Siah2 Tmem79 Cers2 Dis3 Suclg1 Larp4 Phc3 Tsn Prkci Cstf3 Eif3e Ica1 Nup85 Dennd2d Slc7a5 Gfm1 Kdm3a Rab27b Ccar1 Csde1 Pik3ca Sh3bp2 H2az1 Sephs2 Tns1
Zmynd15 Slc25a48 Thap12 Pcdhga11 Ap3d1 Cgn Polr3a E2f4 Lmnb1 Cyld Spart Ppp1r15b Gpc1 Atp5f1a Laptm4b Slc39a10 Lsm6 Twnk Pgrmc2 Psph Wdr70 Ywhaz Ogfod1 Erlin1 Tirap
Sorl1 Ppp1cb Slc6a9 Hadh Nrp1 Rnf19a Adam12 Pak3 Slc72a1 Frrs1 Ivd Myo7a Mmp14 Mcm3 Lcp1 Slc44a2 Trim37 Atp8b2 Hspd1 Mvb12b Lingo3 Clcc1 Rhbdd1 Mtdh Timm8a1
Arfgef3 Incenp Ampd2 Npm3 Dph3 Cox6c Slbp Mtfr1 P4ha1 S100a10 Sdc2 Copz1 Gtf2b Usp14 Miga1 Nipal2 Spata13 Slc25a32 Zfp503 Slc25a5 Cox7b Dnttip2 Mfsd1 Hax1 Shmt1
Hadhb Nudt5 Pfkl Usp36 Snx27 Mapk14 Slc19a1 Ajuba Fndc4 Cyp51 Chd1l Fzd6 Nadk2 Mtmr2 Mthfd1 Mbtps2 Pus7 Golph3 Gls Rap1gds1 Anp32e Pla2g12a Lmbrd2 Mettl16 Mthfd2
Pon2 Asns Mrpl30 Psen2 Iars2 Tsc22d2 Trpm6 Shroom2 Rab28 Ftsj3 Fancl Gclm Stc2 Ptma Add1 Ptbp2 Tinf2 Tnrc18 Pus3 Ddah1 Loxl4 Septin8 Rbbp7 Tln2 Chac1
Cplane1 Hacd4 Eif2a Mthfd1l Pola1 Irak1 Ect2 Psd4 Efemp2 Ppm1l Wwtr1 Rnf149 Nudcd1 Ep300 Ap3m1 Cpox Vcam1 Prkar2a Endod1 Pa2g4 Zmat3 Steap2 Lpcat4 Drosha Timm50
Mrpl9 Dnajc9 Lig1 Stard4 Elf2 Il13ra1 Nucks1 Srpra Ruvbl1 Dusp9 Isoc1 Haus4 Prss23 Eny2 Idh3g Blnk Dcun1d1 Slc16a1 Rapgef1 Cacybp Stt3a Pdhb Pkn2 Slc11a2 Man2a1
Ufm1 Tuba1b Bap1 KIF4A Dmxl1 Tcof1 Thoc1 Dcaf13 Rps4x Aldh18a1 Samd8 Colgalt1 Acsl5 Zfx Flnb Setdb1 Dpy19l1 Kif21b Snx25 Prpf38b Ints3 Scn3a Gnl3 Cryl1 Capza1
Trim35 Agpat5 Commd2 E2f8 Fam76b Ddx51 Tars1 Gtf3c2 Eprs1 Piga Armc1 Zfp706 Pdrg1 Srm Msto1 Csnk1a1 Ankrd28 Adk Atp6v1c1 Zrsr2 Gpatch4 Slc12a2 Rps3a1 Gmps Capn7
Chek1 Oxr1 Pbk Mipep Dclre1b Ackr3 Ubtf Ddx23 Map6 Ipo4 Tns3 Slc35a4 Ptgr3 Prps1 Msl3 Trappc13 Dnajc21 Ctdsp1 Zdhhc2 Vstm5 Mrtfa Lipg Mybl2 Exosc8 Ctsc
Mfn1 Piezo1 Nup93 Bzw1 Fabp5 H6pd Ddr2 Ubr5 Rsrc1 Kcnab2 Pwp1 Acad9 Slc1a5 Ctcf Ssx2ip Tyms Psmd1 Nsun2 Iars1 Amotl2 Supt20 Def6 Nars1 Klk10 Plac9
Plekha1 Eif4e Baz1b Vwa8 Snu13 Apcdd1 Psmc6 Lmna Sfmbt2 Sh3bp5 Pkn1 Imp4 Ecd Dnajc19 Prc1 Krt80 Ipo5 Tubgcp6 Srsf1 Ndufc1 Mcc Parp1 Oxct1 Ahctf1 Larp7
Haus8 Gpam Oxnad1 Skp2 Xpo4 Prmt5 Fads2 Myo1c Timeless Tpi1 Asb16 Sema5a Dhx36 Trim59 Brca1 Rab11fip2 Cdc23 Ebp Gabpb2 S100a16 Ndufb5 Iqgap3 Atp10b Pgk1 Prpf3
Arhgap19 Angptl2 Xpot Ei24 Abcf2 Sipa1l2 Ywhah Pdk1 Jdp2 Postn Ghrl Shfl Wdr36 Smc4 Mcm2 Ppp3cb Sclt1 Klf5 Ide Pi4kb Smg5 Ak4 Pms1
